Throughput Molecule Screening Nrf2-Dependent GSE130294 1
Mus musculus, Enrichr library RNAseq Automatic GEO Signatures Mouse

Study: GSE130294
Set type: genes differentially expressed between conditions of a GEO RNA-seq study

Up-regulated or higher (250):
Aars1, Ace, Acot1, Acot2, Adss1, Afg3l2, AI607873, Ankrd33b, Anxa8, Apol9a, Apol9b, Arap2, Arhgef2, Asns, Atf4, Atf5, Atp6v0d2, BC022687, Bst2, C1ql3, Cacnb3, Calhm6, Cars1, Ccdc136, Ccrl2,
Cd109, Cd24a, Cd274, Cdk18, Cdkn1c, Cdo1, Cdt1, Chac1, Chaf1b, Chchd10, Chd5, Cilp2, Cipc, Clip4, Coch, Col11a2, Cpne2, Cracd, Cxcl10, Cxcl11, Cxcl9, Cyb5r1, Dcxr, Ddit3, Dhx58,
Dio2, Dmd, Doc2b, Dtnb, Dtx3l, Ednrb, Epsti1, Ets2, Fads6, Fam124a, Fnip2, Frrs1, Gab2, Gbp11, Gbp3, Gdf15, Gdpd1, Gla, Gm10182, Got1, Gpc1, Gpnmb, Gpr137b, Gpr68, Gprc5b,
Gpt2, Grina, Gstt2, Gvin2, Gyg1, H1f0, H2-D1, H2-K1, H2-K2, H2-M3, H2-Q1, H2-Q10, H2-Q2, H2-Q4, H2-Q5, H2-Q6, H2-Q7, H2-T10, H2-T11-ps, H2-T13, H2-T22, H2-T23, H2-T24, H2-T5, Haus4,
Herc6, Hhipl1, Homer3, Hpcal1, Hsd3b7, Hspa9, Hspb8, Hvcn1, Idua, Ifi203, Ifi204, Ifi205, Ifi206, Ifi211, Ifi44, Ifi44l, Ifit1, Ifit2, Ifit3, Ifit3b, Igsf8, Igtp, Il18bp, Il1rl1, Inhbb,
Ip6k3, Irf7, Irgm1, Isg15, Isg20, Itgb3, Itpkc, Klhl40, Lamc2, Lonrf3, Ly6e, Fez1, Maoa, Marcksl1, Mars1, Mcm7, Mgat4b, Mkx, Mlana, Mlkl, Mndal, Mreg, Mrgbp, Mroh1, Mthfd2,
Mtrnr2l7, Mtss2, Mustn1, Mx1, Mx2, Naga, Naglu, Nat8, Nat8f3, Nceh1, Neu1, Nfe2l1, Nhsl3, Notch3, Nupr1, Oas1a, Oas1g, Oas2, Oas3, Oasl1, Oasl2, Ociad2, Ogfr, Oplah, Optn,
Parp12, Parp6, Phf11b, Phf11d, Phgdh, Phospho1, Phyhd1, Pik3ip1, Plekho1, Plpp2, Mbp, Psat1, Psmb8, Psmb9, Rab27a, Ranbp9, Repin1, Rnf114, Rnf157, Rragd, Rsad2, Rtp4, Sars1, Sesn2, Sgcb,
Sh2d6, Shc2, Slc16a10, Slc27a1, Slc38a1, Slc6a8, Slc7a5, Slfn2, Slfn8, Slfn9, Soat2, Sord, Sox4, Sp100, Spire1, St6gal1, Stat1, Stmn1, Tap1, Tbc1d2, Tead2, Tgfb2, Tgtp2, Tlr2, Tmeff1,
Tmem106a, Tmem140, Tmem268, Tmt1a, Tor3a, Tpx2, Trib3, Trim30a, Trim63, Trim66, Trp53i11, Ttc39c, Tubb2b, Uap1l1, Unc93a, Unc93a2, Usp18, Vat1l, Vegfb, Vldlr, Whrn, Xaf1, Zbp1, Zcchc2, Zkscan17

Down-regulated or lower (250):
Abca9, Ackr3, Acta2, Adam9, Adamtsl3, Adgre1, Adm, Agtr1a, Agtr2, Ahr, Amotl2, Angpt1, Angptl4, Anxa2, Arrb1, Arsj, Atoh8, Atp2b4, Bmper, Brinp1, C1qtnf7, Cacna1c, Cacna1g, Cacna2d1, Calm1,
Cav1, Cavin1, Cbln1, Ccl20, Ccn1, Ccn2, Ccnd1, Cd248, Cd302, Cd34, Cdk7, Cemip, Cemip2, Chl1, Cilp, Clec4d, Col11a1, Col12a1, Col14a1, Col23a1, Col3a1, Col8a1, Copb2, Copg1, Csgalnact1,
Ctxnd1, Cxcl1, Cyp2f2, Cyp51, Cyth3, Dcn, Deptor, Dio3, Dipk2a, Dkk2, Dlc1, Dnajc3, Dpt, Dusp6, Efemp1, Efnb2, Ehd2, Emilin2, Emp1, Epas1, Errfi1, Etv5, Ext1, Fam114a1, Fam13c,
Fam20a, Fam43a, Fbn1, Fgf10, Fgf2, Fgf7, Fibin, Fkbp14, Fndc1, Fst, Fstl1, Fzd1, Fzd4, Galnt13, Gas2, Gja1, Gpm6b, Gpx3, Grk5, Hmgcr, Hmgcs1, Hp, Hpgd, Hs6st2, Hspa5,
Id4, Idi1, Ifngr1, Igfbp4, Igfbp7, Ikbip, Il16, Il1r1, Il1rn, Il33, Il4ra, Insig2, Itga11, Itga9, Kctd12, Kdelr2, Kif26b, Klhl9, Lama2, Lcn2, Ldlr, Lgr4, Lgr5, LHFP, Lilrb4a,
Lilrb4b, Loxl2, Lrrc17, Lrrn3, Lum, Lyz2, Lztfl1, Magohb, Man1a, Marco, Mbtps1, Mdga1, Medag, Meox1, Meox2, Mme, Mmp9, Msr1, mt-Atp6, mt-Cytb, mt-Nd4, mt-Nd6, Mturn, Mxd4, Myl9,
Ndrg4, Nedd9, Nfib, Nid2, Nkd2, Nrg1, Nrp1, Oat, Olfml2a, Osr2, P4ha2, Parp16, Pcdh18, Pcdh19, Pcp4l1, Pdcd4, Pde4b, Pde9a, Pdgfc, Pdk1, Pdlim1, Pdlim5, Pfkl, Pid1, Pak1,
Plagl1, Plcl1, Plekhh2, Prickle1, Prickle2, Prss23, Ptgfr, Rab3il1, Rbfox1, Rgs4, Rhoj, Ripor3, Rnd3, Robo1, S100a4, Sar1a, Scara5, Scd1, Scd2, Sdc4, Sec16b, Sec23a, Sec24d, Sema3c, Sema5a,
Serpina3c, Serpine1, Sertad4, Sesn1, Sfrp1, Slc16a2, Slc1a3, Slc5a3, Slc9a9, Slco3a1, Slit2, Sned1, Socs3, Sod3, Sparc, Spats2l, Spon1, Spry1, Spry2, Spry4, Sqle, Ssr1, Stard4, Steap4, Susd2,
Syt13, Tbc1d8b, Tbl2, Tcp11l2, Tfpi, Thbs1, Thsd4, Timp3, Tle2, Tm4sf1, Tmem176a, Tmem263, Tmem45a, Tnc, Tnmd, Tnn, Lcp1, Trib2, Tslp, Ubfd1, Vcan, Wif1, Wipi1, Wnt5a, Zfp354c
